Organism: Homo sapiens
Source: Enrichr library LINCS L1000 Chem Pert Consensus Sigs
Set type: genes differentially expressed after treatment with a drug or compound
Resource: https://maayanlab.cloud/sigcom-lincs/#/Download

Up-regulated or higher (235):
FUT8, CACNA2D2, CA2, FIS1, DCLK1, CADM1, AKR7A2, LYN, EIF4G1, CEP70, C2CD5, CST3, AUTS2, CHI3L1, DMBT1, CCDC92, STRAP, SLCO3A1, GAL, ABCG1, KCTD12, JCHAIN, PRPF4, AMIGO2, NFATC3,
SI, SLC39A8, CYBRD1, ABCA5, NPEPL1, DDX3X, MEST, C2, MMP2, RALGDS, PDSS2, EPHB2, EIF3B, ZBED5, DDB1, ARHGEF4, INHBB, CHST2, SLAMF7, ATP8A1, FGGY, SLC12A2, RUNX3, FCER1A, TRIM37,
SERBP1, PAWR, SLC31A2, CXCL10, DST, ASPM, RGS3, AKR1C2, RBKS, ANOS1, CXCL9, KCNS3, DEFA6, PLA2G4A, TGFBI, CDC25B, CCNB1, TLR7, PURA, TFRC, DSE, TENT4A, NR3C1, PPA1, TPD52,
MN1, HAT1, ZRSR2, PAN2, ZNF302, SLC16A1, ELN, MET, GPR37, RAB38, KLF4, TACC3, PTHLH, REXO2, AKR1C1, TPP1, ODC1, STK39, PHACTR2, ELL2, ITFG1, NMU, BIK, ST18, ZSCAN31,
NUDT11, SMAD1, ACOT7, MYBL1, ARNT2, ANXA3, SLC38A1, IGFBP2, FBL, CD1E, ZNF354A, CLEC10A, CLIC2, ZNF593, RPP38, TMEM70, MRTO4, KIFAP3, SCGB1A1, MSH2, MTX2, C1QTNF3, EIF4G3, FBXO11, SFTPC,
FOXM1, ACAT2, MEOX2, ATXN10, DOCK9, PBK, ST6GALNAC5, LRPPRC, BLNK, ABCC3, PDPN, DDI2, KDM5C, CFTR, FAM169A, SOBP, UBXN2B, PON1, NSG1, IKZF1, ZNF165, AKR1C3, RC3H2, CDH17, SPON1,
CREBL2, PAPOLA, TMSB15A, ADGRE2, RAB22A, POMZP3, SOX11, LRP8, WWOX, CHN2, DNAJA3, IFRD2, CUL1, NAT10, NINJ2, RXRA, IPO13, MTTP, DNM1L, MYO1D, IPO9, SFTPA2, GPRC5A, CXCL13, CCT4,
ZFP36L2, SRM, PEX10, IL7R, SFTPB, EPB41L4B, IRF4, NSD2, PAK1, CILP, FOXD1, ZNF586, FEZ1, ALDH2, BANK1, EIF1AX, SNAP29, GALNT10, CD1B, FGL2, IRS2, BCL11A, MAP7, HAUS3, WTAP,
NPTX2, SFTPD, PTGS2, PEG10, PAX5, BASP1, PON3, KHNYN, ST3GAL5, HOXD1, GAREM1, VPS51, SLC35D1, TNFSF10, PPM1A, IRF8, TUBG1, AGGF1, TPD52L1, SMC1A, HSPA8, MAP3K9, SEMA3C, GALNT2, CPVL,
TLE4, COMP, PLAAT3, LAMP3, GLO1, SAC3D1, TSC22D1, PRPF19, CCL19, FUCA1

Down-regulated or lower (247):
ISG20 MCAM FABP7 KCNJ16 COL6A3 NRIP3 TIMP4 MUC16 PLCB1 MYL12A CD200 CXCL8 ARHGAP26 TOR1AIP1 PPP1R13B KDM3A CHD7 SELENBP1 ADAMTS5 MMP1 MAGEA12 HSPB8 DEFB1 PDZK1IP1 VCAN
PDE4B CRABP2 CEACAM1 DHRS2 S100A8 ZEB2 THBS2 DDX3Y KDM5D ELF1 BHLHE41 TNFAIP6 A2M LY6D STC1 MATN2 KRT15 COL1A2 RARRES1 CREB3L1 SYNM BEX1 ALDH1A3 STAT3 BGN
MARCKS CSTA HBEGF ORM1 NDN PCNA SEC24D SPINK1 CLDN10 PLTP SRPX RCN3 MME PDE8B STUB1 RAMP1 LZTS3 EEF1A2 UGT2B28 FXYD5 PLPP3 SORD CLEC11A SCPEP1 MGP
TPM4 GPM6B ARHGAP6 THBS1 SORBS1 MAGEA6 YWHAB BMP4 KCNAB1 COL9A3 SORBS2 KLF2 TBXA2R DKK1 WASHC4 JMJD6 PLN PDLIM4 PLAUR GAD1 MEIS2 EYA2 RELN TUBB2A SPINK5
ABCG2 LAMB1 ISLR KRT17 WWTR1 MYL12B TNFRSF10B LCN2 ADAMTS1 CFI DNAJB4 TCN1 S100A9 DUOX2 IRAK3 MAL MAGEA3 MAGEA1 PLIN2 TCEAL1 S100A7 STXBP2 GAS1 FLNA NFASC
CDC42SE1 PCOLCE2 VCL BCL10 EFHD1 NR2F1 CCL5 SLC39A4 LXN KRT13 CNN1 LUM MIA INAVA CRYAB LPAR6 MAFF SLC47A1 TMEM45A FN1 TFPI ARPC3 LY96 SRGN JPT1
NREP SLC2A3 USP9Y PLOD2 RPS4Y1 SPRR3 NELL2 IGFBP3 LTF ATF3 RCAN1 ALOX5AP COG7 NDRG1 ECM1 PDZD8 GATM FGL1 FBLN5 LTB FOSL2 PDLIM2 SFRP1 CBR3 SPP1
KAT6B FGF1 FOXC1 AQP3 AMOTL2 MMP11 MT1X TF PTX3 TESC PLIN3 FKBP14 S100P COL6A1 ID4 F2R EIF1AY HLA-DRB1 ELF3 CCN1 EHD3 CSRP2 SNAP25 TACSTD2 ANXA11
FAR2 VEGFA PDZK1 KCNJ15 DZIP1 MARCKSL1 HTR2B CCN2 KRT5 WFDC1 PDZRN3 ARHGDIB IL10RB MSMB CD74 SPARC TNFAIP3 ZBTB16 SERPINB2 LY75 S100A11 PLP1 UQCRH TCIRG1 IFITM3
GABRP RGS4 ANXA10 PI3 PDGFRA DLC1 XPO7 CKAP4 NID1 NR4A1 GTPBP8 DSP PSCA COL3A1 APOD CPM CEACAM7 COL6A2 CIB1 FOXJ3 MUC5AC NR2F2

Gene set: ML-347
